Organism: Homo sapiens
Source: Harmonizome dataset Tahoe Therapeutics Tahoe 100M Perturbation Atlas
Set type: drug perturbation
Association: gene-drug perturbation associations by differential expression of gene following drug perturbation
Measurement: gene expression by RNA-seq

Increased expression (100):
FTH1, CYP24A1, PCBP2, FAM13A, CEMIP, HIVEP2, ARRDC3, NAMPT, IRS2, EEF2, SLTM, NR3C1, LOC102724023, BNIP3L, TBC1D22A, AGO2, ELL2, RPS3, ZNF638, EPAS1, NSUN6, PPP1R15A, NFKBIA, RPS2, SRRM2,
SMAD3, CYLD, RAD51B, ARIH1, RPL3, RUNX1, YBX3, NR4A3, RPS12, MLF1, RPS3A, TBC1D15, FNIP1, USP9X, NEDD4L, RPS7, KIAA1328, SON, MAFF, BMP6, FOSB, FHIP1A, PCCA, BHLHE40, MCTP1,
SLC6A6, RALGAPA1, NPM1, HSPA8, ZBTB10, NGLY1, SF3A1, HBP1, YTHDC1, ZC3H12B, DHFR, CSNK1E, TTLL10, LUC7L3, CIB1, NIPA1, ATP13A3, ZNF292, CABLES1, SHB, ARGLU1, IGSF9B, EIF5, HNRNPA1, ZEB1,
CUL4A, PTPRD, PER2, MREG, KYNU, BSDC1, BBS9, CHD1, ZFP36, PHC3, GPC5, ADAR, HPS5, SMOC1, LGALS8, TNIP1, B2M, KDM6A, TMEM45B, NOL3, CHMP1B, NFE2L2, H1-10, EIF4B, VPS41

Decreased expression (100):
- GAPDH (glyceraldehyde-3-phosphate dehydrogenase)
- ASPH (aspartate beta-hydroxylase)
- TMSB10 (thymosin beta 10)
- TXNRD1 (thioredoxin reductase 1)
- ERO1A (endoplasmic reticulum oxidoreductase 1 alpha)
- ACTG1 (actin gamma 1)
- PTPRM (protein tyrosine phosphatase receptor type M)
- CAV1 (caveolin 1)
- LAMC2 (laminin subunit gamma 2)
- LMO7 (LIM domain 7)
- CEACAM6 (CEA cell adhesion molecule 6)
- HSP90B1 (heat shock protein 90 beta family member 1)
- HSPA5 (heat shock protein family A (Hsp70) member 5)
- S100A10 (S100 calcium binding protein A10)
- PKM (pyruvate kinase M1/2)
- ANXA2 (annexin A2)
- GPRC5A (G protein-coupled receptor class C group 5 member A)
- KRT18 (keratin 18)
- SCEL (sciellin)
- PTMA (prothymosin alpha)
- LDHA (lactate dehydrogenase A)
- PDLIM5 (PDZ and LIM domain 5)
- CEACAM5 (CEA cell adhesion molecule 5)
- CD55 (CD55 molecule (Cromer blood group))
- PATJ (PATJ crumbs cell polarity complex component)
- HERC4 (HECT and RLD domain containing E3 ubiquitin protein ligase 4)
- AHNAK (AHNAK nucleoprotein)
- THSD4 (thrombospondin type 1 domain containing 4)
- EGR1 (early growth response 1)
- SLC7A11 (solute carrier family 7 member 11)
- LPP (LIM domain containing preferred translocation partner in lipoma)
- KRT7 (keratin 7)
- MYL12A (myosin light chain 12A)
- SLC38A2 (solute carrier family 38 member 2)
- VCL (vinculin)
- RNF213 (ring finger protein 213)
- IGFBP5 (insulin like growth factor binding protein 5)
- BZW1 (basic leucine zipper and W2 domains 1)
- TPM4 (tropomyosin 4)
- YWHAZ (tyrosine 3-monooxygenase/tryptophan 5-monooxygenase activation protein zeta)
- HDLBP (high density lipoprotein binding protein)
- CUX1 (cut like homeobox 1)
- USP53 (ubiquitin specific peptidase 53)
- AGAP1 (ArfGAP with GTPase domain, ankyrin repeat and PH domain 1)
- TES (testin LIM domain protein)
- RAB10 (RAB10, member RAS oncogene family)
- KRT8 (keratin 8)
- ENO1 (enolase 1)
- CCND1 (cyclin D1)
- OSMR (oncostatin M receptor)
- MYOF (myoferlin)
- LOC112694756 (uncharaterized LOC112694756)
- ARHGAP32 (Rho GTPase activating protein 32)
- CST3 (cystatin C)
- LRRFIP1 (LRR binding FLII interacting protein 1)
- ITGB1 (integrin subunit beta 1)
- GNAS (GNAS complex locus)
- AGR2 (anterior gradient 2, protein disulphide isomerase family member)
- DSG2 (desmoglein 2)
- ATP1B1 (ATPase Na+/K+ transporting subunit beta 1)
- TPT1 (tumor protein, translationally-controlled 1)
- AKAP13 (A-kinase anchoring protein 13)
- EZR (ezrin)
- MACF1 (microtubule actin crosslinking factor 1)
- AKAP12 (A-kinase anchoring protein 12)
- RAB1A (RAB1A, member RAS oncogene family)
- SEC31A (SEC31 homolog A, COPII component)
- PGK1 (phosphoglycerate kinase 1)
- ZMYND8 (zinc finger MYND-type containing 8)
- IER3 (immediate early response 3)
- IGF1R (insulin like growth factor 1 receptor)
- EIF4G3 (eukaryotic translation initiation factor 4 gamma 3)
- H1-0 (H1.0 linker histone)
- SEMA3C (semaphorin 3C)
- FBXO11 (F-box protein 11)
- HSP90AA1 (heat shock protein 90 alpha family class A member 1)
- RPS24 (ribosomal protein S24)
- TJP1 (tight junction protein 1)
- FNDC3B (fibronectin type III domain containing 3B)
- GNB1 (G protein subunit beta 1)
- MCU (mitochondrial calcium uniporter)
- YWHAB (tyrosine 3-monooxygenase/tryptophan 5-monooxygenase activation protein beta)
- CTNND1 (catenin delta 1)
- EHBP1 (EH domain binding protein 1)
- EPS8 (EGFR pathway substrate 8, signaling adaptor)
- SEC61G (SEC61 translocon subunit gamma)
- KPNB1 (karyopherin subunit beta 1)
- PRKCA (protein kinase C alpha)
- DSPP (dentin sialophosphoprotein)
- NABP1 (nucleic acid binding protein 1)
- RPS25 (ribosomal protein S25)
- GRAMD1B (GRAM domain containing 1B)
- FLNB (filamin B)
- CDCP1 (CUB domain containing protein 1)
- PDIA3 (protein disulfide isomerase family A member 3)
- HNRNPA2B1 (heterogeneous nuclear ribonucleoprotein A2/B1)
- ARPC2 (actin related protein 2/3 complex subunit 2)
- PTK2 (protein tyrosine kinase 2)
- LAMA4 (laminin subunit alpha 4)
- CCSER1 (coiled-coil serine rich protein 1)

Gene list: RMC-6236_NCI-H1573
RMC-6236 perturbation in NCI-H1573 cell line (Tahoe Therapeutics)
